linc1613 experiment 166
Mus musculus, LncRNA2Target, expression changes after lncRNA knockdown or overexpression

Genes that go up (2):
Arhgap18, Sv2a

Genes that go down (1):
- Zfp704 (zinc finger protein 704)
